Organism: Homo sapiens
Source: Enrichr library LINCS L1000 Chem Pert
Set type: genes differentially expressed after treatment with a drug or compound
Resource: https://clue.io/

Up-regulated or higher (40):
AKAP12, CCN2, CRISP3, DAPK1, DIPK1A, DKK1, DMD, ENC1, F2R, FAM13A, FERMT2, FHL1, GPATCH8, IGF2BP3, KIF14, KIF20A, KLF2, KMO, KYNU, MEF2C, MTA1, NAV2, NELL2, NRGN, NRN1,
NTRK2, OLFM1, PDLIM5, PFKP, PLK1, PPFIBP2, PTTG1, RARRES1, REEP1, SCGB2A2, SERPINA3, SNAP25, VNN1, YTHDF1, ZFPM2

Down-regulated or lower (44):
ADIRF, AKR1C3, ANKRD36B, ATP1B1, BCL6, BHLHE41, CA12, CDH1, CPA3, CTSZ, CXCL13, DEPTOR, DPP4, EIF5B, ENPP2, FASN, FCER1A, GZMB, HPGD, HSPD1, ID4, IFITM1, LOC100505650, LYZ, MCM6,
MME, MPO, MYC, PLAAT3, PLAAT4, PON2, PRDX2, PTGDS, QPCT, RHOBTB1, RRS1, SEL1L3, SELENBP1, SLC22A4, SLC4A4, SST, TRD, TTC39A, TXNDC9

Set: LJP009 HCC515 24H-KIN001-220-1.11
